Organism: Homo sapiens
Source: Enrichr library LINCS L1000 Chem Pert
Set type: genes differentially expressed after treatment with a drug or compound
Resource: https://clue.io/

Up-regulated or higher (110):
AAMDC, ABCC5, ACO2, ADM, AFF1, ALDH7A1, ALG12, ALG8, AMHR2, ARHGEF16, ARHGEF17, ATF2, ATMIN, ATP8A1, ATXN2L, B4GALT4, B9D2, BCL2L10, BTN3A2, C6orf120, CA2, CALHM2, CALU, CAPN10, CASP5,
CBLL1, CBX4, CCK, CCNH, CFAP68, CLIP1, CNMD, CNTN2, COL1A1, COL4A6, COLQ, COMMD4, CRTC1, CTBP2, DAPK1, DBH, DCAF6, DNM1L, DSTNP2, DTNA, DUSP22, EDA, EGOT, EIF1AX, EXD3,
EXT2, FAM13B, FASTKD2, FBXL5, FBXO11, FCAR, FGFR2, FOXN3, GLO1, GPSM3, GREM2, GUCY1B1, GZMA, H3C3, HACD3, HAVCR1, HNRNPDL, HOXA10, HSPA1L, HUS1, ID2, ITGB5, LAMB4, MAT2A, MLLT11,
MPC2, MYO10, NFE2L1, NOX4, NR0B1, NR0B2, NR3C1, NRG1, NSUN5, OPRM1, PCNX1, PDGFRL, PDX1, PEX5L, POU5F1P4, PPFIBP1, PPP2R5B, PRDM5, PSMG1, PWP1, RERE, RPAIN, RPL37, RTL8C, SLC26A1,
STK10, TAF1D, TALDO1, TANC2, TCERG1, TCP11L1, TMT1A, TRAPPC3, YIPF1, ZNF148

Down-regulated or lower (212):
AADAC, AAK1, ACOT13, ACTB, ACTR5, ADAM5, ADAMTS2, ADAMTS7, ADCK2, ADCY1, ADGRB3, ADGRE3, ADGRE5, ADRA1A, ADRB3, ADSS2, AGK, AHCYL2, ALAD, ALDH1B1, ALOX12, ALOX12B, AMD1, AMH, ANKLE2,
ANKRA2, ANKRD2, ANKRD27, ANO10, ANXA3, AOAH, AP3S2, APAF1, APP, APPBP2, ARFIP1, ARHGAP26, ARHGEF2, ARIH2, ARL1, ARMC8, ARSB, ARSL, ASB1, ASB4, ASGR2, ASNS, ATP5MJ, ATP8B4, B3GAT3,
B4GALT7, BCAR3, BCL3, BCL6, BOP1, BTD, BTG3, C6orf47, CA12, CACNA1I, CACNA1S, CACNA2D1, CADM4, CASKIN2, CAT, CCL8, CD320, CD47, CD6, CD68, CD84, CD86, CDC14A, CDC14B, CDC16,
CDH18, CDKL5, CEACAM21, CENPA, CES3, CETP, CFLAR, CHST3, CIAO3, CLSTN1, CNIH1, CNOT4, CNOT6, COA1, COL4A6, COL5A1, COX7B, CPNE3, CROCC, CTAG2, CTSE, CYP2C9, DAXX, DBN1, DEGS1,
DFFB, DLX4, DNAJC1, DOK4, DSCC1, DSN1, DUSP3, DYNLL1, EED, EGFR, EIF4G1, ELF5, ELMO1, EXOC2, EXOSC5, FAM184A, FAM215A, FAM222B, FERMT2, FLJ11292, FOLH1, FRAT2, FUBP1, FUT2, FUT6,
FXYD3, GABPB1, GABRG2, GARNL3, GATA3, GFI1B, GGTLC2, GHR, GK, GMIP, GML, GMNN, GNB3, GNPDA1, GPLD1, GPM6B, GPR25, GPX7, GRAMD1C, GRID2, GRK3, GRN, GTF2A1, GTPBP4, GUCA2B,
GUCY1A2, H2AC8, HADHA, HAUS7, HFE, HNRNPC, HROB, HSPH1, IDH2, IGFBP1, INSIG1, ITCH, ITGA2, ITGA4, ITIH3, JMJD6, KHDC4, KIFBP, KRT31, LAGE3, LAMA3, LSR, MAN2B1, MAP4K5, MAPK13,
MELK, MRM2, MSH6, NENF, NOP14-AS1, NPEPL1, NRIP3, NTRK2, OXCT1, PEA15, PKLR, PPID, PRUNE1, PSME2, PTK2, PTPRC, REEP4, RETREG2, RITA1, RPA1, RPN1, RTL10, SACK1E, SHC1, SIRAL2,
SMC4, SNCA, STAT5B, STX1A, TAF4, TFDP1, TIMM17B, TOR1A, TRAM2, TXNL4B, WASF3, ZNF586

Gene list: CPC006 A375 24H-tgx-115-160.0
